# Sertraline-210 mg/kg in Corn Oil-Rat-Heart-5d

Organism: Rattus norvegicus
Source: Enrichr library DrugMatrix
Set type: genes differentially expressed in rat or human cells and tissues after a compound
Resource: https://ntp.niehs.nih.gov/drugmatrix/

Up-regulated or higher (283):
Zeb1, Acads, Cyp4b1, Dram2, Ifrd1, Mybpc3, Nnt, Zfp36l1, Serpina3c, Resf1, Rd3l, Lamtor1, Acadm, Adprhl1, Acox1, Gc, Lyve1, Atf3, Zfp36l2, Ngdn, Ccni, Acadvl, Vegfb, Igfbp3, Rps11,
Junb, Mylk3, Orai1, Bag3, Adamts1, Mims1, Cidea, Itga7, Cltc, Lmod2, Esam, Nap1l4, Sult1a1, Retsat, Clk4, Nr0b2, LOC690109, Penk, Dot1l, Arf5, Stat3, Ppfibp1, Tsc22d1, Ppp1r9b, Crat,
Hspa5, Spcs3, Cyp2c6, Mfge8, Ube2b, Selenop, Gstp1, Faap24, Mrps5, Ltbp4, Slain2, Rnf114, Dnaja2, Src, Rps10, Rapgef5, Abcf1, F3, Lmcd1, Larp4b, Arhgef7, Marchf6, Cpeb4, Pde4dip, Fam162a,
Nedd8, Glul, Ddi2, Shank3, Man1c1, Rab6a, Sts, Clpx, Xirp1, Slc12a7, Hspa4, Ythdf3, Ppp1r3c, Dusp7, Bri3, Depp1, Egr1, Cd74, Enc1, Cd63, Srsf11, Ece1, Actn2, Hipk2, Nek9,
Pcsk6, Tmem223, Hspb8, Nptxr, Cavin3, Dcn, Chd4, Psmd12, Mlycd, Pfdn5, Tfam, LOC120101643, Eif5, Scn7a, Phlda1, Arl1, Fabp1, Tarbp2, Gmpr, Sesn1, Fhl1, Pole4, Cyp2e1, Sptbn1, Mfn2,
Fgl2, Spry1, Mapk8ip1, Ppp1cb, Emc3, Ptgr1, Tpt1, Rps8, Abra, LOC366772, Cdkn1a, Cebpd, Plat, Rack1, Hk1, Ctbp1, Ccdc47, Rpl6, Hspa8, Smad5, Pmpca, Ccl2, Mpc1, Tcp11l2, Atp5f1a,
Canx, Sertad1, Chchd4, Dctn5, Arrdc2, Abcb10, Anp32e, Fbxo11, Fundc1, Sert1, Tsc2, Golga4, Plin3, Gda, Clic5, Mrps7, Arf4, Jup, Fitm2, Rpl10, Ubxn6, Tmem82, Wbp2, Hand1, Cisd1,
Med25, Myh9, Vegfa, Slc30a9, Serbp1, Ibsp, Lrg1, Grn, Emc10, Nomo1, Adamts9, Hadh, Gfpt2, Tnni3, Cd36, Dennd5a, Acaa2, Ccn2, Trim72, Popdc2, Fth1, Tnnt2, Alb, Hsf1, Card19,
Arhgap21, RGD1564906, Ccng1, Tnfrsf12a, Plec, Btf3, LOC685548, Myh11, Nlgn2, Rtl8a, Hspb6, Atp2b1, Ldhal1, Scn1b, Clu, Macrod1, Cdv3l1, Txndc12, Decr1, Pdk2, Hipk1, Gadd45a, Zfc3h1, Atp6v1h, Tspan3,
Tln1, Ppp2ca, Csrp3, Dock9, Tpm1, Itgb1, Aoc3, Kcnk3, Sec31a, Hp, Ramp2, Ndufb10, Hspb7, Cxcl1, Pdk1, Slc25a4, Hmga2, Sult1e1, Sccpdh, Bsg, Hprt1, Psmd3, Alpk3, Tob2, Pdk4,
Egln1, R3hdm2, Zfp36, Dusp11, Pnpla2, Cox7b, Psenen, Ctdsp1, Mcl1, Lamp1, Ivns1abp, Snx3, Obscn, Mgat1, Lrrfip2, Snw1, Copb2, Wsb2, Kat2b, Swi5, Acacb, Hrc, Per1, Fbl, Ivd,
Tsc22d3, Rrad, Btg2, Slc6a8, Fam107a, Srsf5, Lamb2, Sik1

Down-regulated or lower (317):
Acp6, Acta1, Adora3, Afg3l2, Ahdc1, Akr1b1, Alas1, Alas2, Aldh6a1, Amhr2, Anapc11, Anapc5, Apln, Apoo, Arid2, Arl2bp, Arl8b, Atp1b1, Atp5mc3, Atp5mf, Atp5pb, Atp5po, Atp6v0e2, Babam2, Banf1,
Bckdhb, Bola1, Bola3, Bpgm, Btbd1, Bud31, C13h1orf115, C18h18orf32, C1qbp, C7h8orf82, Ca14, Casq1, Cav1, Ccdc167, Cdc42, Cdip1, Cdkn2c, Cep85, Chchd3, Chtopl1, Cmbl, Col4a1, Col4a5, Col6a1, Cops6,
Copz2, Coq10a, Coq3, Coq7, Cox10, Cox5a, Cox6a2, Cpt1b, Cryab, Cs, Csde1, Cstb, Cxxc5, Cycs, Ddx24, Ddx6, Dhrs11, Dlc1, Dmac1, Dnajc15, Dpagt1, Dstn, Dynll1, Dynll2, Dyrk2,
Echs1, Ehd4, Eif2s2, Eln, Esd, Etfb, Fads3, Fahd2a, Fez2, Fh, Fhl2, Fmc1, Folr1, G0s2, Galnt2, Gbe1, Gclm, Gfm1, Glod5, Glrx3, Golga7, Gtf2h5, H1f0, Habp4, Hacd1,
Hadhb, Hccs, Hdip1, Hhatl, HIAT1, Hikeshi, Hltf, Hmgb2, Hmgn3, Hopx, Hsbp1, Hspe1, Hypk, Id3, Idh3a, Idh3g, Igfbp5, Il16, Immt, Inha, Inhbe, Ints13, Ipo7, Irf7, Irx4,
Isyna1, Itgb1bp2, Jtb, Kgd4, Khdc4, Klhl41, Klhl7, Pnp, Kmt2b, Lamb1, Ldha, Ldhb, Lgals1, Lhfpl6, Lias, Loxl1, Ltap1, Luc7l2, Lum, Lynx1, Lzts2, Maf1, Manbal, Marcks, Mcee,
Mdh2, Med1, Mef2a, Mfap5, Mgp, Micos10, Mlip, Mmp15, Mmp2, Mpp1, Mrfap1, Mrpl11, Mrpl15, Mrpl17, Mrpl18, Mrpl21, Mrpl28, Mrpl41, Mrpl42, Mrpl45, Mrpl50, Mrps12, Mrps16, Mrps18b, Mrps23,
Mrps28, Mrps30, Mrps33, Mrps35, Mtx2, Myl3, Ndufa10l1, Ndufa3, Ndufaf8, Ndufb11, Ndufb5, Ndufb7, Ndufb8, Ndufs2, Ndufs7, Ndufv2, Nfib, Cbfb, Nid2, Nme2, Nrep, Ola1, Oxa1l, Pabir1, Pacc1,
Pacsin2, Palm2akap2, Park7, Pcbp1, Pcca, Pcolce, Pecr, Pgk1, Phb2, Pitpnb, Pkig, Pla2g5, Plpp3, Plpp7, Pon2, Postn, Ppa1, Ppp1r14c, Prdx1, Prdx2, Prph, Prr14, Psma2, Psmb7, Psmc2,
Psme1, Ptp4a3, Pts, Pyroxd2, Qki, Raly, Rarres2, Rbbp7, Rbm22, Rexo2, RGD1561181, Rgs5, Rhoc, Rnase4, Rnf7, Rnpep, Rpl10a, Rpl12, Rpl23, Rpl29, Rpl32, Rpp14, Rps17, Rps19, Rps20,
Rps3a, Rps6, Rpsa, Rraga, Rsad2, Sart3, Sdhb, Sdhd, Selenof, Sgcb, Sh3bgr, Slc25a3, Slc25a30, Slc35f5, Slc4a1ap, Sln, Slpi, Smyd2, Snrnp27, Sorbs1, Sox18, Sparc, Sparcl1, Spink8, St3gal6,
Stard7, Stmn1, Suclg1, Dst, Supv3l1, Sypl1, Tacr1, Tagln2, Tars2, Tbca, Tcf4, Tfrc, Timm17a, Timm21, Tle5, Tmcc2, Tmem126a, Tmem134, Tmem256, Tmem38a, Tmem41a, Tmem50a, Tnfsf12, Tnks2, Tomm22,
Tpm2, Tppp3, Trappc2l, Tsc22d4, Ttc19, Txlnb, Txn1, Txnip, Unc119, Uqcc2, Uqcrc2, Uqcrh, Use1, Vim, Wdr83os, Ybx1, Zdhhc4
